Gene list: MK-3903_A-427
Species: Homo sapiens
Database: Harmonizome dataset Tahoe Therapeutics Tahoe 100M Perturbation Atlas
Description: MK-3903 perturbation in A-427 cell line (Tahoe Therapeutics)
Set type: drug perturbation
Association: gene-drug perturbation associations by differential expression of gene following drug perturbation
Measurement: gene expression by RNA-seq

Increased expression (100):
AREG, RRM2, PPP6R3, HSP90AB1, RAB7A, HIVEP2, ZNF638, EEF1A1, FTL, ERRFI1, INTS6, ATP11A, MBD5, PCDH7, HSPA8, VMP1, PUM2, BIRC3, ZCCHC7, WNK1, EPHA6, APLP2, ZSWIM6, POLR2A, HSPH1,
USP9X, HDAC9, RPL3, RCC1, BRD2, ARRDC3, DENND5A, DSCAM, SETD5, WWOX, PHC3, HERC4, LRRC23, DCBLD2, UBE2D3, RPS23, GPHN, PCDH9, CPOX, TCP1, HNRNPA1, EXOC6B, LOC102724023, CAMKMT, KMT2C,
IMMP2L, TIPARP, LGALS12, SQSTM1, ARIH1, EPHA5, TTC17, SEMA3C, PTK2, PIK3R3, GOLGB1, LRP6, DNAJA1, RLF, ADIPOR2, DNAJC5, FMNL2, FBXL17, FTH1, ELOVL5, MTHFD2L, KMT2E, AKAP9, RPL4, PRH1,
POLA1, ASPH, CCNL1, TRAPPC8, PTPRZ1, PDK4, BCLAF1, NDUFV2, RPS12, ZEB1, ITCH, H1-5, HSPA4, TFG, MLLT10, HMGA2, KDM2A, USP47, LRBA, STXBP4, YTHDC1, ST3GAL3, RALGAPB, TAS2R14, PNISR

Decreased expression (100):
VIM GAPDH SMURF2 PDE4D MYL12B ACTG1 TMSB10 ANKRD12 NLGN1 SCD TMEM123 DST YBX3 IFIH1 ANXA1 RASAL2 HSP90B1 AHNAK SEMA3A ERO1A ALDH1A1 SERPINB2 MAP1B ANKRD28 KPNB1
KLF6 TPI1 PABPC1 NAP1L1 RERE DLC1 CELF2 HMGA1 TOP2A GARS1 CLDN1 CUBN RPS6 ZNF804A SLC38A2 MMP12 EHBP1 BCHE NUCKS1 CBX3 MDM2 HSP90AA1 PFN1 ENO1 GNAS
RPS21 JMJD1C MYL12A GNB1 TOMM20 TPT1 CMIP ITGBL1 PDGFC TUBA1B KHDRBS1 CENPF HSPA5 LARP1 RPLP0 XPO1 FBXO11 RPS24 STARD4 CAVIN1 NCEH1 CANX PTMA ZNF217 DTNA
S100A6 TM4SF1 TNFRSF10B ROCK1 UBE2E2 UBE2D2 EIF4A1 GCG ARL6IP1 VCL S100A10 OLR1 LDHA CUX1 XPOT LOC112694756 LRPPRC RPL26 TBL1XR1 KHSRP RPL11 HNRNPD RPL23 BMPR2 RACK1
